Macitentan_SW 1271
Homo sapiens, Harmonizome dataset Tahoe Therapeutics Tahoe 100M Perturbation Atlas

Macitentan perturbation in SW 1271 cell line (Tahoe Therapeutics)

Set type: drug perturbation
Association: gene-drug perturbation associations by differential expression of gene following drug perturbation
Measurement: gene expression by RNA-seq

Increased expression (100):
- PTMA (prothymosin alpha)
- GAPDH (glyceraldehyde-3-phosphate dehydrogenase)
- HSP90AB1 (heat shock protein 90 alpha family class B member 1)
- POTEF (POTE ankyrin domain family member F)
- SREK1 (splicing regulatory glutamic acid and lysine rich protein 1)
- SPAG9 (sperm associated antigen 9)
- HILPDA (hypoxia inducible lipid droplet associated)
- RPL26 (ribosomal protein L26)
- RSRC2 (arginine and serine rich coiled-coil 2)
- PKM (pyruvate kinase M1/2)
- ARIH1 (ariadne RBR E3 ubiquitin protein ligase 1)
- MYH9 (myosin heavy chain 9)
- SET (SET nuclear proto-oncogene)
- DERA (deoxyribose-phosphate aldolase)
- LMO7 (LIM domain 7)
- RBM6 (RNA binding motif protein 6)
- NFAT5 (nuclear factor of activated T cells 5)
- EGFR (epidermal growth factor receptor)
- SLC2A3 (solute carrier family 2 member 3)
- PNISR (PNN interacting serine and arginine rich protein)
- TOP1 (DNA topoisomerase I)
- USP3 (ubiquitin specific peptidase 3)
- NCKAP1 (NCK associated protein 1)
- GIGYF2 (GRB10 interacting GYF protein 2)
- HNRNPM (heterogeneous nuclear ribonucleoprotein M)
- MACF1 (microtubule actin crosslinking factor 1)
- AGAP1 (ArfGAP with GTPase domain, ankyrin repeat and PH domain 1)
- HNRNPC (heterogeneous nuclear ribonucleoprotein C)
- B2M (beta-2-microglobulin)
- RPS3 (ribosomal protein S3)
- PRRC2C (proline rich coiled-coil 2C)
- RAD23B (RAD23 nucleotide excision repair protein B)
- DST (dystonin)
- RUNX1 (RUNX family transcription factor 1)
- KDM6A (lysine demethylase 6A)
- PPP6R3 (protein phosphatase 6 regulatory subunit 3)
- TNKS (tankyrase)
- ACSL3 (acyl-CoA synthetase long chain family member 3)
- KPNA1 (karyopherin subunit alpha 1)
- PHC3 (polyhomeotic homolog 3)
- MPRIP (myosin phosphatase Rho interacting protein)
- ZC3HAV1 (zinc finger CCCH-type containing, antiviral 1)
- TRA2A (transformer 2 alpha homolog)
- SQSTM1 (sequestosome 1)
- RANBP2 (RAN binding protein 2)
- UGCG (UDP-glucose ceramide glucosyltransferase)
- ICE1 (interactor of little elongation complex ELL subunit 1)
- FNDC3A (fibronectin type III domain containing 3A)
- PSME4 (proteasome activator subunit 4)
- CSNK1A1 (casein kinase 1 alpha 1)
- DTNA (dystrobrevin alpha)
- CTNNB1 (catenin beta 1)
- PCBP2 (poly(rC) binding protein 2)
- NPTN (neuroplastin)
- CALR (calreticulin)
- RPL3 (ribosomal protein L3)
- HNRNPDL (heterogeneous nuclear ribonucleoprotein D like)
- TNRC6A (trinucleotide repeat containing adaptor 6A)
- UPF2 (UPF2 regulator of nonsense mediated mRNA decay)
- DNAJC5 (DnaJ heat shock protein family (Hsp40) member C5)
- UBE2H (ubiquitin conjugating enzyme E2 H)
- HERC4 (HECT and RLD domain containing E3 ubiquitin protein ligase 4)
- GORASP2 (golgi reassembly stacking protein 2)
- FEM1C (fem-1 homolog C)
- PPME1 (protein phosphatase methylesterase 1)
- CCDC88A (coiled-coil and HOOK domain protein 88A)
- UBE3A (ubiquitin protein ligase E3A)
- PPP1R12B (protein phosphatase 1 regulatory subunit 12B)
- KDM2A (lysine demethylase 2A)
- ESYT2 (extended synaptotagmin 2)
- KMT2C (lysine methyltransferase 2C)
- MED4 (mediator complex subunit 4)
- FAM168A (family with sequence similarity 168 member A)
- KLC1 (kinesin light chain 1)
- PPP1R15A (protein phosphatase 1 regulatory subunit 15A)
- EEF2 (eukaryotic translation elongation factor 2)
- SMC1A (structural maintenance of chromosomes 1A)
- CLIC4 (CLIC family member 4)
- RPS4X (ribosomal protein S4 X-linked)
- SRRM1 (serine and arginine repetitive matrix 1)
- HNRNPA1 (heterogeneous nuclear ribonucleoprotein A1)
- RBFOX2 (RNA binding fox-1 homolog 2)
- LOC102724023 (glutamine amidotransferase class 1 domain containing 3B)
- IWS1 (interacts with SUPT6H, CTD assembly factor 1)
- MINDY2 (MINDY lysine 48 deubiquitinase 2)
- TAF1D (TATA-box binding protein associated factor, RNA polymerase I subunit D)
- BNIP3L (BCL2 interacting protein 3 like)
- MGAT5 (alpha-1,6-mannosylglycoprotein 6-beta-N-acetylglucosaminyltransferase)
- VEZT (vezatin, adherens junctions transmembrane protein)
- ERC1 (ELKS/RAB6-interacting/CAST family member 1)
- WAC (WW domain containing adaptor with coiled-coil)
- PRC1 (protein regulator of cytokinesis 1)
- SS18 (SS18 subunit of BAF chromatin remodeling complex)
- NPM1 (nucleophosmin 1)
- MSN (moesin)
- TNPO1 (transportin 1)
- SLTM (SAFB like transcription modulator)
- EIF5B (eukaryotic translation initiation factor 5B)
- BPNT2 (3'(2'), 5'-bisphosphate nucleotidase 2)
- DIAPH1 (diaphanous related formin 1)

Decreased expression (100):
VIM, SMYD3, LOC112694756, OSMR, PHLDB2, ERRFI1, CANX, TMSB10, ATM, ERC2, NCEH1, SMAD3, TPT1, CD44, YAP1, PNRC1, VCL, SEMA4B, REV3L, GNAQ, NEDD4, TGFBR2, ITGB1, SMC4, PRH1,
ANKRD28, DSCAM, TBC1D5, MAP3K5, PLOD2, RPL35A, PARD3, AHNAK, THSD4, LRRFIP2, MBD5, IER3, CRIM1, TM4SF1, YBX3, SEMA3A, ZFAND3, TRIO, NALCN, FNDC3B, NDRG1, FBXL7, GPC6, SCAF11, TTC3,
FBXL17, RFX7, IGF1R, KHDRBS1, TAS2R14, HLA-C, PGK1, UQCC1, PRRC1, NAV2, ELL2, SCD, KANSL1, PAPOLA, FBXL2, PAN3, RAD51B, RPL4, COPB1, IFIH1, ZBTB44, IGFBP3, SEMA3C, GNAS, RPL30,
NIPBL, ERCC8, PLEKHB2, PARP4, TMEM123, IGF2BP2, TBL1X, CBFB, FER, ATG7, N4BP2L2, LARS1, ZC3H6, FAF2, ESF1, ARHGEF28, PHACTR4, CEP95, BBS9, RAB5A, RPS24, RECQL, ANKIB1, CCDC138, TM9SF3
